Organism: Homo sapiens
Source: Enrichr library LINCS L1000 Chem Pert Consensus Sigs
Set type: genes differentially expressed after treatment with a drug or compound
Resource: https://maayanlab.cloud/sigcom-lincs/#/Download

Up-regulated or higher (242):
PDIA3, CCNB1, MAP7, HSPB8, ST13, GJA1, LAMP5, CKB, ZNF185, BAG2, PRF1, SPG11, RNF167, NCKIPSD, ALDH3A2, COL10A1, CS, TSPAN13, SLCO4A1, FGFR3, PALLD, CPB1, GBP1, PRKAR2B, IDO1,
MOSPD1, TPSB2, UBA1, CAP2, TLE5, SRSF1, HK2, RNF6, TMPRSS11E, CLCN3, IDS, JADE3, HMGA2, PLEKHM1, SEL1L3, DSP, EIF2AK1, ADI1, PPP1R3C, SMC1A, NPR3, BEX1, HOPX, MS4A3, CAPRIN1,
UBE2G1, ITPR1, LEF1, NR2F1, USP34, PIGB, PITX1, PAWR, MAGI2, DNAAF5, DHRS11, FBXL5, DPYSL3, TMEM230, MSMB, ALDH5A1, PTGDS, DCK, CETN2, CPS1, SSPN, ACLY, WLS, UBE2E1, ACTB,
RAB23, FAM8A1, AKAP11, BANK1, IPO13, GLO1, CAPN1, USP7, LTBP1, MEIS1, CTPS2, PPA2, PRKD3, UGP2, STK26, RGS13, ELP5, COL5A2, GALNT1, STK39, VAMP7, CALD1, FARSA, POLR2J2, CEACAM8,
PLA2G12A, CCP110, PHB2, EGR1, WDR45B, CXCL13, CLIC3, LMO3, RAD23B, DAZAP2, ELANE, SPARCL1, LRBA, LRRC17, CD79A, RASGRP1, GPI, EDNRA, CCL5, CEACAM1, CCN5, P2RX5, NDP, TMEM106B, PDAP1,
COBLL1, COCH, CAPN7, NME4, CDH1, PRAME, CBR4, DNAJA3, ANP32A, EIF2S3, TBX3, UBE2D3, ACTR2, S100P, ORC1, AKAP8L, ITGAE, RREB1, MRPS16, NFATC3, MAP3K5, MBOAT7, HDDC2, CERK, ADIRF,
CORO1B, GTF2I, GANAB, MEIS2, TMEM158, JCHAIN, ACTN4, TSPAN8, PPL, LUM, ADGRE5, COL1A2, ZDHHC11, LTF, IGF2BP3, KRT18, PPP3CA, ADH1B, CDK14, ARNT2, CXCL10, COL4A5, TOP2A, CANX, ENSA,
CDS1, POLR2J, TPD52, BHLHE41, CLC, CTBP1, CYCS, STAP2, COL4A3, HOMER2, SERPING1, KANK1, SORD, CTNNAL1, NRN1, CST6, PLAT, METAP2, HLA-DQA1, CDC20, ODC1, SNX5, CD44, SUV39H1, CCDC86,
UBE2M, HACD3, ACOT13, PTK2, CCN3, PEG10, PREPL, WASHC4, TRAPPC3, AGR2, APBB2, LOXL1, DACH1, QPCT, PPP1CC, LIMCH1, AKR7A2, SENP3, CXCL9, GCLC, ABHD17A, OLFM4, PLA2G7, OSBPL10, SERPINB1,
COXFA4L2, GALNT7, PHLDA2, BPHL, IL13RA1, PSIP1, MKNK2, CCDC85B, GREM1, PAX5, CAST, CRISP3, EPOR, COPS7A, SH3GLB2, SCEL, FAM120A

Down-regulated or lower (250):
A2M, ABCB1, ACAT2, ACKR3, ACSL1, ACTN2, ACVR2A, ADGRE1, ADGRG6, AGT, AHR, AHSG, AKR1C1, AKR1C2, AKR1C3, ALB, ALCAM, ALDH8A1, ANPEP, AP1S2, APOA1, APOD, ARMCX3, ARPP19, ASRGL1,
ASS1, ATP6V1H, AZGP1, BARD1, BCL2A1, BIN1, BPIFA1, C4BPA, C9, CA2, CAND2, CASP1, CASP7, CAVIN3, CCL20, CD300A, CD93, CDKN1A, CDKN1B, CEMIP, CEMIP2, CFB, CKM, CLDN5, CLEC2B,
CNOT4, COL9A3, COQ8A, COX7A1, CRK, CRP, CRYAB, CSRP3, CX3CR1, CYBA, CYP27A1, CYP2A6, DDX3Y, DEFB1, DLK1, DNM1L, DOK5, DPY19L4, DPYSL2, DYNC1LI2, E2F2, EDN1, EIF1AY, EIF6, ELK3,
ENO3, ENY2, FAR2, FBXL12, FBXW12, FCGBP, FEZ1, FGA, FGB, FGG, FLNC, FLRT3, FN1, FXYD5, FZD6, GDF15, GLDC, GPR137B, GPX2, GSS, GSTM3, HAMP, HAT1, HAUS2, HEATR1,
HERC5, HMBOX1, HMOX1, HOMER1, HOXD1, HP, HSD17B2, HSPA2, HSPA6, HSPA8, HTRA1, ICAM2, IER5, IFI27, IFI44, IFI6, IFIT1, IFNAR2, IGFBP4, IL1R1, ISG15, KDM5D, KLF6, KLHL41, KLK5,
KMO, KRT23, LAMP3, LAPTM4B, LBP, LSM5, LY6E, LYPLA1, MAGED1, MAGED2, MAGEH1, MB, MBP, MCAM, MELK, MGLL, MIA, MMD, MMP3, MT1F, MT1G, MT1HL1, MT1X, MX1, MX2,
MYBPC1, MYL1, MYL2, MYOM2, MYOT, NCOA3, NDE1, NOTCH2NLA, NPIPB3, NPTX2, NQO1, NRCAM, OLFML2B, OXTR, PCTP, PDE4DIP, PENK, PFDN4, PHACTR1, PIP, PLAC8, PLIN2, POLG2, PPP1R1A, PPP2R3A,
PRDX4, PROM1, PSMB8, PTN, PTPRE, PTS, PUF60, QKI, RAB8B, RBP4, RELB, RELN, RETREG1, RGS3, RNASE1, RPS27L, RPS4Y1, RTP4, RUNX3, RYR1, S1PR1, SASH1, SAT1, SCG5, SELE,
SLC43A3, SLC7A7, SLN, SMPX, SNCA, SOAT1, SORBS3, SRPX, SRPX2, ST3GAL6, ST6GAL1, STAB1, STK10, SYBU, SYNM, TBCB, TCF7, TDO2, TF, TFPI2, TLE4, TMEM176A, TMEM176B, TNFRSF10B, TNIK,
TNNI1, TNNI2, TNNT1, TPK1, TPM3, TPST1, TRIM22, TTN, TXNDC9, UCP2, UGT2B28, VNN1, VTN, YWHAB, ZBTB10, ZBTB18, ZFP36, ZMAT3, ZNF160, ZNF266, ZNF331, ZNF586, ZNF721, ZSCAN18, ZW10

Set: Droperidol
